Gene list: nimesulide-7024
Species: Homo sapiens
Database: Harmonizome dataset CMAP Signatures of Differentially Expressed Genes for Small Molecules
Set type: small molecule perturbation
Association: gene-small molecule associations by differential expression of gene following small molecule perturbation
Measurement: gene expression by microarray

Increased expression (100):
AKAP11, ANKRD12, ARHGAP33, ASB1, ATP2A2, ATP6V0A4, BCL2L10, BLVRA, CALCR, CAMTA1, CCDC186, CCP110, CCPG1, CD302, CELF3, CNNM2, COL14A1, CTDSPL, CXXC4, DDX52, DNMT3A, DUSP13B, ELK4, ELOVL5, ENPP2,
ENTPD1, EXPH5, FBXO42, FBXO9, FZD7, GABRA1, GGA3, GGPS1, GLS2, GPR137, H2AC15, H3C11, HOXC10, HOXC8, HTR1E, IFNAR1, ING1, JAM3, LIG3, LZTR1, MAB21L4, MAP2, MEGF9, MMP15, MRTFA,
MYL4, NAB1, NDRG4, NF1, ODF2, OGFOD2, OGFRL1, PACS1, PAX9, PCDH11X, PCNX2, PDE3B, PDK1, PIGC, PIN1, PLD2, POU6F2, PPP2R5B, PRB1, PRF1, PTPN21, PYCR3, RAB36, RAB3D, RGS10,
RNF39, RPL23AP32, SASH1, SBF1, SEMA3B, SLC15A1, SLC22A4, SLC35C1, SLC4A4, SLIT2, SNCA, SP100, SREK1IP1, ST6GAL1, ST7, SYNJ2, TM2D1, TMEM183A, TREX1, TTC33, UTP25, WDR62, ZFTRAF1, ZNF318, ZNF778

Decreased expression (99):
ZKSCAN3, NR1H3, ZNF668, TSPAN1, COQ6, LIN37, IGBP1, GPR19, UBXN8, STAG3, KCNK15, PCDHA6, PPIP5K2, GPR87, MAP3K20, ZNF767P, GNE, FANCE, ENTPD7, UBQLN4, CLUHP3, KCTD20, HPSE, IQSEC2, SUSD4,
CAMKMT, RPRM, COX16, TGFB3, ULBP2, DYNC2I1, HPS6, ABTB2, RPL13P5, BCOR, TMEM212, ABCG1, CLN6, DTWD1, NECAB3, IL15RA, CUEDC1, CAPN5, SLC9A2, KRT13, DEPTOR, SLC75A1, GTF2A1, VPS33A, ZNF189,
NDRG1, NKAIN1, LYPD1, FOXC1, H2AC11, ACOX3, VPS26C, TAP1, FAM222B, BMP4, ZNF408, METTL25B, METTL2B, DDX31, LRRC20, NHEJ1, KLHL26, MTERF1, BRAF, TRIM5, H2AC14, THBS3, L2HGDH, FABP5, NOTCH1,
EPHA2, ASB9, FKBP14, GLB1L2, MACROH2A2, VWA1, PSMB10, TRAPPC13, INAVA, SLC12A9, TUBA3C, XRCC1, CEP85, AEN, MTA2, BAK1, PRKX, XPNPEP3, PDZRN3, ZNF180, UBXN6, TDRD1, TRMT13, HGSNAT
